# CRCGN015_MCF10A.WT.HP_24H:A11

Organism: Homo sapiens
Source: Harmonizome dataset Carcinogenome Chemical Perturbation Carcinogenicity Signatures
Set type: small molecule perturbation
Association: gene-small molecule perturbation associations by differential expression of gene following small molecule perturbation
Measurement: gene expression by L1000 assay

(e)-3h-indol-3-ylidenemethanol 33.95 um perturbation at 24 h in MCF10A.WT.HP (Carcinogenome)

Increased expression (8):
SLC25A13, E2F2, AGL, ACAA1, FOS, KLHL21, ANKRD10, TGFB3

Decreased expression (4):
- PARP2 (poly(ADP-ribose) polymerase 2)
- MTERF3 (mitochondrial transcription termination factor 3)
- KDM3A (lysine demethylase 3A)
- VDAC1 (voltage dependent anion channel 1)
